# YO-2

Organism: Homo sapiens
Source: Enrichr library LINCS L1000 Chem Pert Consensus Sigs
Set type: genes differentially expressed after treatment with a drug or compound
Resource: https://maayanlab.cloud/sigcom-lincs/#/Download

Up-regulated or higher (247):
ABCG2, ACAT2, ACOX2, ADAMTS5, AKR1B10, ALDH1A1, ALDH3A1, ALDH3A2, ALDH6A1, ALDH9A1, AMDHD2, ARG2, ARHGAP26, ARL1, ATP6V1D, BBOF1, BBOX1, BLNK, BMPR1A, CA12, CA2, CA8, CAPG, CCDC86, CCNA2,
CCNB1, CCNB1IP1, CD200, CD99, CDC45, CDCA4, CDKN3, CDS1, CETN2, CGRRF1, CHI3L1, CHI3L2, CKB, CLCA2, CLCA4, CLIC3, CNOT4, COG2, COX16, COX17, COXFA4L2, CPE, CPPED1, CPVL, CREB3L1,
CREB5, CRNN, CSRP1, CST3, CX3CL1, CXCL10, CYP24A1, CYP51A1, DAAM1, DHCR24, DHCR7, DKK1, DNAJA3, DPT, EBP, EEF1AKMT3, EMP3, EMX2, ENOPH1, EPS8, ERG28, ESR1, F5, FABP7, FADS1,
FAM162A, FARP1, FAXDC2, FDPS, FGL2, FGR, FIS1, FKBP14, FOXC1, FOXG1, FXYD2, GABRP, GGA1, GLTP, GNAS, GOT1, GPX3, GRIA2, GSN, GSTT1, GTPBP8, GUCY1B1, HDDC2, HIGD2A, HLA-DMB,
HLF, HNMT, IDH2, IDI1, IL17RB, INSIG1, KCNJ16, KCNMB1, KRT1, KRT15, KRT16, KRT6A, KRT6B, LAT2, LGALS2, LMO3, LPP, LRIG1, LSS, LTF, LY6D, LY86, LYN, MARCKS, MGP,
MRPL40, MRPL57, MRPS16, MRPS2, MRPS35, MSMB, MSMO1, MUC5AC, MX1, NACC2, NCAM1, NDUFAF3, NDUFC1, NME4, NPRL2, NR1D2, NSDHL, NUSAP1, OAT, PARP2, PAX6, PCGF2, PCP4, PCYT2, PDE8B,
PDZK1IP1, PEA15, PEBP1, PEG3, PFKL, PFKP, PGAM1, PI3, PITX1, PLEK, PLEK2, PLN, PLOD2, PLPP3, PPP1R3C, PSMB8, PSMB9, PTGER3, PTTG1, PWP1, PXMP2, QPCT, RAB23, RAB25, RAB4A,
RBM8A, RDH11, REEP1, RETREG1, RHCG, RNF128, RUFY3, S100A10, S100A7, SAMD4A, SCD, SCGB2A1, SCRG1, SDC2, SDR39U1, SEC13, SELENOP, SERPINA1, SERPINB1, SERPINB3, SFN, SLBP, SLC24A3, SLC25A1, SLC25A37,
SLC26A2, SLC39A14, SLC46A3, SLC6A14, SLC7A1, SLC7A7, SMARCA1, SORBS2, SOX9, SPARCL1, SPRR1B, SQLE, SRC, SRPRB, SSPN, STAP1, STEAP1, SYT17, TBC1D1, TBC1D8B, TBL1X, TCTA, TCTN3, TENT5A, TESC,
TGFBR2, TIMM9, TM9SF3, TMED3, TMEM255A, TMOD1, TMPRSS11E, TMT1A, TNIK, TPD52L1, TRAPPC2L, TSPAN5, TUBB2A, UQCR10, VEGFC, VSNL1, WFDC2, XPO7, YIF1A, ZBTB38, ZFYVE21, ZHX2

Down-regulated or lower (243):
FOSB, EDN1, RAB11FIP1, G3BP1, TPD52, SECISBP2L, JPT1, ADGRG6, CD320, PRKCI, DGKA, E2F3, DUSP11, ENO3, TAGLN, DHRS2, GTF2B, ZCCHC2, WIF1, RTN2, MAGEA12, CD55, SYNPO, CXCL14, LAPTM4A,
MCL1, SLC20A1, CEP170, TOB1, TRIB2, IGFBP6, ATP2C1, DGKZ, MFAP3L, BCL3, SLC25A24, SST, RAPGEF5, NR4A1, GNPTAB, NNAT, SNX10, ZNF217, C1QA, P3H2, DNAJB6, TGIF1, SRPK1, SRD5A1, CD2AP,
MAGEA6, STAB1, APCS, ATP13A3, SPINK1, HECA, JCHAIN, FOXF2, MEX3C, SLC12A2, CLIC5, PENK, C1R, GCA, RESF1, F2RL1, CAMK2N1, HSD11B1, PRKAR2B, RANBP2, ACAA2, CXCL1, OGT, PFKFB3, CRK,
PHTF2, MDK, TPM2, SRGN, AKR1B1, LRRC8D, MAGEA3, TDO2, NBL1, MISP, CPT1A, ADAM9, EFNA1, JARID2, HTATIP2, TIAM1, CACNA2D2, NFE2L3, SLC39A6, BIRC3, PODXL, FSCN1, PLTP, FCHSD2, CPM,
RGS4, HNRNPH1, THBD, PIK3C2B, GDF15, ACKR3, CRP, OSBPL8, TMEM131, PLA2G2A, AASDHPPT, ALCAM, TCF21, GGH, APOC1, ME2, ASS1, INHBA, ALDOB, UTP18, ADH1C, EIF5, MN1, CYP2C8, REXO2,
ZNF586, SLC30A1, SSB, CHORDC1, PRPS2, KCNS3, PPP2R1B, TCIM, ARPC1B, SIK1, SCG5, SDCBP, PCDH8, BST2, EPHA3, NETO2, TAC1, LY96, CAV1, PIM2, HSPA8, GC, SUPV3L1, MAN1C1, DACH1,
CCNA1, TNNT1, SYBU, ITPR3, SERPING1, SLC7A8, HSPH1, CAPRIN1, ADIRF, PDE2A, ADAM10, ITPRID2, FEZ1, LXN, MMP11, UGT2B15, ELK3, TNFSF10, NLRP2, CD36, TSPAN8, COL5A2, AP2A2, LSM5, IL32,
CXCL8, LUC7L3, FST, CLEC2B, RPS6KA2, PRRC2C, KLF10, AQP3, LAMP5, ABHD3, RABGGTB, WDR47, ABCA1, DPYSL2, ATP8B1, CCN2, JUNB, TMEM158, NEFH, FNBP1L, SS18, MMD, LBH, PDZD2, LUM,
MET, PSMD10, ATP2B1, DST, ARFGEF1, LTBP3, NTS, PFDN4, HMGA1, TFAP2C, RPF1, LEFTY1, FKBP1B, TEK, SGK1, ITGB1, IL7R, ALDH1A3, SEZ6L2, CHAC1, ARPP19, ID1, STIP1, NR2F1, APOD,
RIN2, TFAP2A, ACOT7, PIK3CD, DUSP6, RUNX1, FABP4, RND3, FABP5, TXNDC9, RBM34, PRKACB, C1QB, TMEM123, IKZF1, OLFML2A, ADH1B, TPBG
